# CRCGN015_HEPG2_48H:M06

Organism: Homo sapiens
Source: Harmonizome dataset Carcinogenome Chemical Perturbation Carcinogenicity Signatures
Set type: small molecule perturbation
Association: gene-small molecule perturbation associations by differential expression of gene following small molecule perturbation
Measurement: gene expression by L1000 assay

dimethyl hydrogen phosphite 11.14 um perturbation at 48 h in HEPG2 (Carcinogenome)

Increased expression (9):
EPHB2 ABHD4 CEBPD TRIB1 COPS7A DAD1 SYNE2 LRPAP1 DEFA6

Decreased expression (10):
ALDH1A1 CEBPZ AURKB UFM1 S100P PLIN2 TRIB3 NR2F6 MAP3K14 SYCP2
